Medroxyprogesterone acetate_BT-474
Homo sapiens, Harmonizome dataset Tahoe Therapeutics Tahoe 100M Perturbation Atlas

Medroxyprogesterone acetate perturbation in BT-474 cell line (Tahoe Therapeutics)

Set type: drug perturbation
Association: gene-drug perturbation associations by differential expression of gene following drug perturbation
Measurement: gene expression by RNA-seq

Increased expression (100):
- RUNX1 (RUNX family transcription factor 1)
- ZMYND8 (zinc finger MYND-type containing 8)
- NAMPT (nicotinamide phosphoribosyltransferase)
- CCNL1 (cyclin L1)
- NEDD4L (NEDD4 like E3 ubiquitin protein ligase)
- ACSL1 (acyl-CoA synthetase long chain family member 1)
- LDHA (lactate dehydrogenase A)
- EGR1 (early growth response 1)
- MCL1 (MCL1 apoptosis regulator, BCL2 family member)
- MYH9 (myosin heavy chain 9)
- STOM (stomatin)
- ATAD2 (ATPase family AAA domain containing 2)
- ZFHX3 (zinc finger homeobox 3)
- EEF1G (eukaryotic translation elongation factor 1 gamma)
- ATP1A4 (ATPase Na+/K+ transporting subunit alpha 4)
- DSPP (dentin sialophosphoprotein)
- CCND1 (cyclin D1)
- PKM (pyruvate kinase M1/2)
- WWC1 (WW and C2 domain containing 1)
- FGD4 (FYVE, RhoGEF and PH domain containing 4)
- ZBTB16 (zinc finger and BTB domain containing 16)
- VCL (vinculin)
- CSNK1A1 (casein kinase 1 alpha 1)
- VMP1 (vacuole membrane protein 1)
- AHNAK (AHNAK nucleoprotein)
- IMMP2L (inner mitochondrial membrane peptidase subunit 2)
- CALM1 (calmodulin 1)
- SHROOM3 (shroom family member 3)
- NEBL (nebulette)
- S100P (S100 calcium binding protein P)
- PGK1 (phosphoglycerate kinase 1)
- LDLR (low density lipoprotein receptor)
- PAWR (pro-apoptotic WT1 regulator)
- FADS2 (fatty acid desaturase 2)
- PPP3CA (protein phosphatase 3 catalytic subunit alpha)
- STIP1 (stress induced phosphoprotein 1)
- BIRC3 (baculoviral IAP repeat containing 3)
- KLF6 (KLF transcription factor 6)
- SLC2A14 (solute carrier family 2 member 14)
- DIAPH1 (diaphanous related formin 1)
- MBOAT2 (membrane bound glycerophospholipid O-acyltransferase 2)
- TSC22D1 (TSC22 domain family member 1)
- FASN (fatty acid synthase)
- RPS2 (ribosomal protein S2)
- KRT19 (keratin 19)
- MDM2 (MDM2 proto-oncogene)
- MUSK (muscle associated receptor tyrosine kinase)
- SET (SET nuclear proto-oncogene)
- UBE2E1 (ubiquitin conjugating enzyme E2 E1)
- ANXA2 (annexin A2)
- FARP1 (FERM, ARH/RhoGEF and pleckstrin domain protein 1)
- HIPK2 (homeodomain interacting protein kinase 2)
- SKA2 (spindle and kinetochore associated complex subunit 2)
- PABPC1 (poly(A) binding protein cytoplasmic 1)
- PTPN12 (protein tyrosine phosphatase non-receptor type 12)
- PMEPA1 (prostate transmembrane protein, androgen induced 1)
- SF1 (splicing factor 1)
- SRCIN1 (SRC kinase signaling inhibitor 1)
- ADARB1 (adenosine deaminase RNA specific B1)
- ELOVL5 (ELOVL fatty acid elongase 5)
- SMC4 (structural maintenance of chromosomes 4)
- MICAL2 (microtubule associated monooxygenase, calponin and LIM domain containing 2)
- HSPA8 (heat shock protein family A (Hsp70) member 8)
- NCOA6 (nuclear receptor coactivator 6)
- GSE1 (Gse1 coiled-coil protein)
- FTH1 (ferritin heavy chain 1)
- SCD (stearoyl-CoA desaturase)
- ST3GAL4 (ST3 beta-galactoside alpha-2,3-sialyltransferase 4)
- GREB1 (growth regulating estrogen receptor binding 1)
- PIK3R3 (phosphoinositide-3-kinase regulatory subunit 3)
- PDIA3 (protein disulfide isomerase family A member 3)
- DNAH5 (dynein axonemal heavy chain 5)
- RRM2 (ribonucleotide reductase regulatory subunit M2)
- SDC2 (syndecan 2)
- ANXA3 (annexin A3)
- NOTCH2 (notch receptor 2)
- KLF7 (KLF transcription factor 7)
- KLF9 (KLF transcription factor 9)
- ACSF2 (acyl-CoA synthetase family member 2)
- DNM2 (dynamin 2)
- FKBP5 (FKBP prolyl isomerase 5)
- ZNF652 (zinc finger protein 652)
- ARID1A (AT-rich interaction domain 1A)
- EEF2 (eukaryotic translation elongation factor 2)
- MACROD2 (mono-ADP ribosylhydrolase 2)
- DHCR24 (24-dehydrocholesterol reductase)
- PRRC2B (proline rich coiled-coil 2B)
- ERRFI1 (ERBB receptor feedback inhibitor 1)
- RPLP0 (ribosomal protein lateral stalk subunit P0)
- RHOB (ras homolog family member B)
- KRT7 (keratin 7)
- TES (testin LIM domain protein)
- YAP1 (Yes1 associated transcriptional regulator)
- TRIO (trio Rho guanine nucleotide exchange factor)
- ALCAM (activated leukocyte cell adhesion molecule)
- FBXO32 (F-box protein 32)
- HMGCS1 (3-hydroxy-3-methylglutaryl-CoA synthase 1)
- JUN (Jun proto-oncogene, AP-1 transcription factor subunit)
- YWHAE (tyrosine 3-monooxygenase/tryptophan 5-monooxygenase activation protein epsilon)
- NUP153 (nucleoporin 153)

Decreased expression (100):
- ASPH (aspartate beta-hydroxylase)
- RPL19 (ribosomal protein L19)
- NCOA3 (nuclear receptor coactivator 3)
- ANKRD36C (ankyrin repeat domain 36C)
- GRB10 (growth factor receptor bound protein 10)
- CATSPERB (catsper channel auxiliary subunit beta)
- FBXL20 (F-box and leucine rich repeat protein 20)
- THSD4 (thrombospondin type 1 domain containing 4)
- TRPS1 (transcriptional repressor GATA binding 1)
- ATP1B1 (ATPase Na+/K+ transporting subunit beta 1)
- TMEM123 (transmembrane protein 123)
- CEMIP (cell migration inducing hyaluronidase 1)
- PARP14 (poly(ADP-ribose) polymerase family member 14)
- PTMA (prothymosin alpha)
- SBF2 (SET binding factor 2)
- NDRG1 (N-myc downstream regulated 1)
- DTNA (dystrobrevin alpha)
- IL1RAPL2 (interleukin 1 receptor accessory protein like 2)
- MYO6 (myosin VI)
- TMSB4X (thymosin beta 4 X-linked)
- LIMCH1 (LIM and calponin homology domains 1)
- HSPA5 (heat shock protein family A (Hsp70) member 5)
- INPP4B (inositol polyphosphate-4-phosphatase type II B)
- ARID4B (AT-rich interaction domain 4B)
- HSP90B1 (heat shock protein 90 beta family member 1)
- PBX1 (PBX homeobox 1)
- ENAH (ENAH actin regulator)
- RPS6KA3 (ribosomal protein S6 kinase A3)
- LARGE1 (LARGE xylosyl- and glucuronyltransferase 1)
- SP100 (SP100 nuclear body protein)
- LUC7L3 (LUC7 like 3 pre-mRNA splicing factor)
- INTS6 (integrator complex subunit 6)
- AGAP1 (ArfGAP with GTPase domain, ankyrin repeat and PH domain 1)
- RARRES1 (retinoic acid receptor responder 1)
- ITGA3 (integrin subunit alpha 3)
- TNIK (TRAF2 and NCK interacting kinase)
- KTN1 (kinectin 1)
- SHANK2 (SH3 and multiple ankyrin repeat domains 2)
- LMNA (lamin A/C)
- TMSB10 (thymosin beta 10)
- SLC38A1 (solute carrier family 38 member 1)
- EXT1 (exostosin glycosyltransferase 1)
- IGFBP5 (insulin like growth factor binding protein 5)
- ERO1A (endoplasmic reticulum oxidoreductase 1 alpha)
- RBPMS (RNA binding protein, mRNA processing factor)
- TBC1D9 (TBC1 domain family member 9)
- RPL23 (ribosomal protein L23)
- ARL6IP1 (ARL6 interacting reticulophagy regulator 1)
- KDM5B (lysine demethylase 5B)
- GRB7 (growth factor receptor bound protein 7)
- GOLGB1 (golgin B1)
- B2M (beta-2-microglobulin)
- ATXN1 (ataxin 1)
- SQSTM1 (sequestosome 1)
- YWHAB (tyrosine 3-monooxygenase/tryptophan 5-monooxygenase activation protein beta)
- MIPOL1 (mirror-image polydactyly 1)
- JMJD1C (jumonji domain containing 1C)
- ITPR1 (inositol 1,4,5-trisphosphate receptor type 1)
- SYTL2 (synaptotagmin like 2)
- MSI2 (musashi RNA binding protein 2)
- TRPC4AP (transient receptor potential cation channel subfamily C member 4 associated protein)
- MYO5B (myosin VB)
- LRRFIP1 (LRR binding FLII interacting protein 1)
- PITPNC1 (phosphatidylinositol transfer protein cytoplasmic 1)
- SLC12A2 (solute carrier family 12 member 2)
- FUT8 (fucosyltransferase 8)
- RAB22A (RAB22A, member RAS oncogene family)
- SMCHD1 (structural maintenance of chromosomes flexible hinge domain containing 1)
- GULP1 (GULP PTB domain containing engulfment adaptor 1)
- RICTOR (RPTOR independent companion of MTOR complex 2)
- SAMD12 (sterile alpha motif domain containing 12)
- ANKRD12 (ankyrin repeat domain 12)
- ST3GAL1 (ST3 beta-galactoside alpha-2,3-sialyltransferase 1)
- ZNF292 (zinc finger protein 292)
- TBL1XR1 (TBL1X/Y related 1)
- STAU1 (staufen double-stranded RNA binding protein 1)
- CEACAM6 (CEA cell adhesion molecule 6)
- TAX1BP1 (Tax1 binding protein 1)
- ARHGAP12 (Rho GTPase activating protein 12)
- ZSWIM6 (zinc finger SWIM-type containing 6)
- MBNL2 (muscleblind like splicing regulator 2)
- PACS1 (phosphofurin acidic cluster sorting protein 1)
- ARHGAP26 (Rho GTPase activating protein 26)
- NIPBL (NIPBL cohesin loading factor)
- APPBP2 (amyloid beta precursor protein binding protein 2)
- LPP (LIM domain containing preferred translocation partner in lipoma)
- CBFA2T2 (CBFA2/RUNX1 partner transcriptional co-repressor 2)
- TPT1 (tumor protein, translationally-controlled 1)
- FNBP1 (formin binding protein 1)
- GOLGA4 (golgin A4)
- RAB27B (RAB27B, member RAS oncogene family)
- CANX (calnexin)
- PTPRK (protein tyrosine phosphatase receptor type K)
- RRBP1 (ribosome binding protein 1)
- SMG1 (SMG1 nonsense mediated mRNA decay associated PI3K related kinase)
- CSGALNACT1 (chondroitin sulfate N-acetylgalactosaminyltransferase 1)
- LASP1 (LIM and SH3 protein 1)
- VCP (valosin containing protein)
- PRRC2C (proline rich coiled-coil 2C)
- KDM2A (lysine demethylase 2A)
